Organism: Homo sapiens
Source: Enrichr library LINCS L1000 Chem Pert Consensus Sigs
Set type: genes differentially expressed after treatment with a drug or compound
Resource: https://maayanlab.cloud/sigcom-lincs/#/Download

Up-regulated or higher (245):
RSRP1 OGT FABP1 TACC1 CHERP ICMT ADCY9 PIGZ KLHL3 RCAN2 PLXNB1 MEP1A ESR1 PRDM2 CALD1 ATP13A1 HNRNPL SRSF1 DDX11 PAN2 IL17RB APOM PBLD NUP210 PRP4K
TPP1 ASXL1 CCN3 GLS MEIS1 MTA1 BMP2 AKAP8 SLC16A1 LPCAT4 DUS1L MT1M EIF5A FOXM1 ATP6V0E2 PNISR IRS2 SSPN PNMA2 GOLGA8A MT1G PLS3 ALB ABCB1 PLPBP
SPON1 CXCL9 PELI2 CXCL10 KIAA0930 DDX39A GOLGA8H CDK5RAP3 DNAJC6 TNS3 MXRA7 AMT GAS1 MFAP5 MAPK8IP3 SFRP4 SCGB2A2 ADH1C RGS5 TGFB1I1 MXRA5 HOMER3 NUP62 RASA4 THBS2
PIGG SORBS3 METTL17 SRRT MN1 FNBP4 SYBU ADO ADCY1 SPRY2 HUWE1 RNF128 SLC39A14 RPL10 SLC4A4 CLDN15 NID1 DDX21 POSTN SERPINB2 TSPAN7 ARHGEF40 ZZEF1 IDO1 XYLT1
NOP53 EREG FMOD WEE1 PILRB TIMP3 QTRT1 GLUL PARP2 EFHD1 DMD HLA-DRB1 ADIRF CSAD TLN2 TLE4 CLASRP OBSL1 OXA1L PNN SMC1A BRD4 CBS TARDBP CCNL2
HOPX AKAP8L SSR4 GBP1 SCG5 ZNF512B ANKRD10 MT1E PCK1 PCNT NBPF10 ATF4 CPE CXXC1 GPX1 ELF4 GPNMB TFF1 SLC1A3 SCG2 SLC6A8 ARHGAP33 SIRPA USP24 INSM1
BEX1 ITGA7 MAN2C1 FN1 SNRNP70 PRPF8 XAF1 TAGLN NEUROD1 MT1H SUV39H1 ABAT COL5A2 PGAM1 DMPK ZFP36L2 ASPN TAF1D PDE4DIP BAP1 SRRM2 KCNE4 FHL1 KHDC4 MAST2
FKBP1B GAL COMP CRIP1 AGT MELK BTBD2 SPEN HNRNPA3 MSX1 MT1F PTGER4 RTN1 IKBKB MAFB CA2 DXO PHLPP1 SPATA20 TMBIM6 ACKR3 NETO2 FAM3C IRAK1 ECM2
MAOA SST SAMD4A CAD ZNF587 SLC35F2 OLFML2A PPRC1 SLC7A1 SPINK1 CASP1 RBM6 A1CF STC2 PAX6 PPFIA1 PARP6 SLC22A5 FCGRT CPSF1 TFF3 NISCH NPIPA1 TPD52 ENPP2
CCNB1IP1 SNX1 EIF2S3 CYBRD1 GLUD1 SCRIB SNRPA TWIST1 RBM39 PHLPP2 SMAD7 PAXBP1 CS RABAC1 MCM3 ARPP19 JMJD6 TCERG1 TRMT1 CDK2

Down-regulated or lower (248):
PTGDS, RNF14, SFTPD, PERP, LBR, SLC7A11, TSNAX, CLDN3, CDC37L1, NIT2, CLDN4, WNT5A, HSPA1A, SPA17, SLC1A1, PLCH1, TSC22D1, LXN, CNN2, HSPB8, SOAT1, RPAP3, PSMG1, ITGA6, GDF15,
ID1, HAS2, WWTR1, PSMD4, SCEL, MAL, SRD5A1, GPATCH2, HIGD1A, S100P, LIMCH1, ALOX5, MSMB, TLR5, SCGB1A1, ODC1, UFSP2, TGM2, TGFA, HMGCS1, MAGEA12, SCYL3, CCNA2, TM4SF1, DLK1,
GYG1, TRIM38, CIB1, RMDN1, GULP1, TACSTD2, COPS4, TRIM29, CYB5R2, GCLM, KYNU, DDIT4, PSIP1, IK, S100A7, SLPI, ORC4, HSPA4L, HPF1, TFDP2, IDH1, RGS10, IDI1, LCN2, NAGK,
ZNF185, CDS1, SERINC5, UQCRC2, NR2F1, CD55, SYNM, BAG2, ANXA3, MAGEA3, AMDHD2, TGIF1, CYP1B1, BTG1, ABCG1, KRT18, NDUFS4, NQO1, CSGALNACT1, HOMER1, FZD6, UCP2, PRPF18, PHLDA1, PLEKHA5,
LTBP1, JUNB, PSMB8, CEMIP, TBP, TCF21, SRPK2, TSPYL5, IGFBP4, RER1, ANXA7, NMI, SUCO, DES, KRT15, TXNRD1, CMTM6, SOCS1, RRAGD, S100A8, SLC25A46, IER2, CIRBP, SC5D, IL7R,
MAGEA6, ZFAND5, COTL1, NUP37, PLPP2, RIPK4, KMO, FXYD2, IDH2, MNS1, MED7, RNASET2, GPR37, RAE1, SFN, IER3, WFDC1, SLC16A4, NME7, FLRT3, AMIGO2, DNAJA1, DNAJB1, RHOF, ALOX15B,
ACP5, PREPL, CD59, EPHA2, PIAS2, GDI2, LTF, DYNLT1, GTF2A2, TFPI, ZNF451, COL6A3, HPCAL1, SQSTM1, TRIOBP, TAX1BP1, GLRX, EHF, TFAP2C, PHACTR2, NKX3-1, ELF3, S100A11, SERPINB5, DUSP5,
MLF1, KLK3, STOM, CHIC2, THYN1, AGA, NEFH, C1QB, ETS2, PSMB7, AK1, GALNT11, CETN3, TARP, B9D1, PRDX6, RGS2, PCM1, SNAP23, PFKP, TPD52L1, S100A9, HMOX1, KCNJ16, TBPL1,
YME1L1, ELF5, GPRC5A, MAGEA1, FOXF1, RFC2, HSPA8, SRGN, CDC123, STAMBP, SP110, SMAGP, SLC16A6, MSMO1, PAPSS2, PSMC2, GAREM1, KLHL7, CCT4, DLD, EPCAM, ASXL2, ALDH3A2, TMC5, RETREG1,
KYAT3, NME5, ABHD11, CREM, ATF5, GALE, STAT1, NEBL, ARPC1B, CDKN1A, PSEN2, NMD3, ISG20, VAMP8, TRIM16, CCNE2, RHOB, C1QA, WWC1, ATP1B1, CD52, IFT57, AQP3

Gene set: A-443654
